GSE234647 1 V 2 REGORAFENIB HUMAN
Homo sapiens, Enrichr library RummaGEO DrugPerturbations 2025

Study: GSE234647
Set type: genes differentially expressed after treatment with a drug or compound
Resource: https://rummageo.com/

Up-regulated or higher (23):
- AMDHD1 (amidohydrolase domain containing 1)
- ARIH2 (ariadne RBR E3 ubiquitin protein ligase 2)
- C1orf226 (chromosome 1 open reading frame 226)
- CLDN23 (claudin 23)
- EOMES (eomesodermin)
- FABP4 (fatty acid binding protein 4)
- GIT2 (GIT ArfGAP 2)
- HLA-DRB1 (major histocompatibility complex, class II, DR beta 1)
- IQCB1 (IQ motif containing B1)
- LAMA4 (laminin subunit alpha 4)
- LHX9 (LIM homeobox 9)
- LYN (LYN proto-oncogene, Src family tyrosine kinase)
- NRK (Nik related kinase)
- PCYT1B (phosphate cytidylyltransferase 1B, choline)
- PDCD6IP (programmed cell death 6 interacting protein)
- PPP2R2C (protein phosphatase 2 regulatory subunit Bgamma)
- RARB (retinoic acid receptor beta)
- RIPK2 (receptor interacting serine/threonine kinase 2)
- RPL14 (ribosomal protein L14)
- SERPINE2 (serpin family E member 2)
- SGK3 (serum/glucocorticoid regulated kinase family member 3)
- SLC9A9 (solute carrier family 9 member A9)
- VGLL3 (vestigial like family member 3)

Down-regulated or lower (27):
RARS2, RGS11, PHF20, CEP41, DSC3, SENP6, AKT2, PAGE1, SYCE1L, CLCN3, SNX14, UCP3, IL13RA2, LYPD3, TMEM192, ZNF462, TLR4, ADRA1A, SLC12A1, ST3GAL2, GLB1L2, ALDH3A2, PCMTD2, THBD, FBXW7,
FXYD6-FXYD2, PLRG1
